Organism: Homo sapiens
Source: Harmonizome dataset LINCS L1000 CMAP Signatures of Differentially Expressed Genes for Small Molecules
Set type: small molecule perturbation
Association: gene-small molecule associations by differential expression of gene following small molecule perturbation
Measurement: gene expression by L1000 assay

Increased expression (30):
- 1060P11.3
- ABAT (4-aminobutyrate aminotransferase)
- ACKR3 (atypical chemokine receptor 3)
- ADAMTS1 (ADAM metallopeptidase with thrombospondin type 1 motif 1)
- ADGRL2 (adhesion G protein-coupled receptor L2)
- AMACR (alpha-methylacyl-CoA racemase)
- BST2 (bone marrow stromal cell antigen 2)
- CADM1 (cell adhesion molecule 1)
- CD24 (CD24 molecule)
- CDH2 (cadherin 2)
- CFB (complement factor B)
- CLU (clusterin)
- CSRP2 (cysteine and glycine rich protein 2)
- DLK1 (delta like non-canonical Notch ligand 1)
- EVL (Enah/Vasp-like)
- FMOD (fibromodulin)
- GLUL (glutamate-ammonia ligase)
- H2AC8 (H2A clustered histone 8)
- HMGCS1 (3-hydroxy-3-methylglutaryl-CoA synthase 1)
- HMOX1 (heme oxygenase 1)
- HSPA1A (heat shock protein family A (Hsp70) member 1A)
- IGFBP5 (insulin like growth factor binding protein 5)
- IL1R1 (interleukin 1 receptor type 1)
- KIAA0485
- MID1 (midline 1)
- NUPR1 (nuclear protein 1, transcriptional regulator)
- PTGIS (prostaglandin I2 synthase)
- TCF4 (transcription factor 4)
- TMEM100 (transmembrane protein 100)
- TMT1A (thiol methyltransferase 1A)

Decreased expression (14):
ARID4B CAMK2N1 CAV1 CAV2 CDC42 EIF5A ENOPH1 EZR F2RL1 ITGA6 NT5E POLR2I RFC2 UBE2S

Set: BRD-K37687095_AZD-8330_BT20_24_h_0.04_um
